Organism: Homo sapiens
Source: Harmonizome dataset LINCS L1000 CMAP Chemical Perturbation Consensus Signatures
Set type: small molecule perturbation
Association: gene-small molecule associations by differential expression of gene following small molecule perturbation
Measurement: gene expression by L1000 assay

Increased expression (16):
EGFR IGBP1 SYF2 SYNE2 EGR1 EIF3F FXR1 NOP53 LETMD1 EIF4B ZBTB16 RBMX DPH5 NT5E NAP1L1 GYPC

Decreased expression (10):
PHGDH, ATP1B1, PREB, PCDH17, PELO, PIK3C2B, TXNRD1, SNAP25, GARS1, PIK3R3

Gene list: GNE-477
